Organism: Homo sapiens
Source: Harmonizome dataset CMAP Signatures of Differentially Expressed Genes for Small Molecules
Set type: small molecule perturbation
Association: gene-small molecule associations by differential expression of gene following small molecule perturbation
Measurement: gene expression by microarray

Increased expression (99):
MAU2, HHAT, H2BC3, FGF16, POU3F2, ALDOB, IFNA17, CCL21, RABGAP1L, EDN3, SCNN1A, CPA2, COL3A1, ACTN2, PCDHGB6, HNMT, SYT5, SYMPK, GFI1, PIN1, SPAG11A, MAGEB2, P2RX1, B9D1, RASGRF1,
DLX2, PCDHA6, GAB1, NR2F6, MICAL2, RBMY2FP, PEAK1, HLA-DRB1, INE1, RBM12B, NF1, LHX1, SPI1, NRG1, SLC8A1, CORO2B, HOXB3, NEFM, PDE4DIP, DPY19L1P1, CRP, CD244, PDE11A, PIK3R1, DRD2,
GRIA3, PRB1, APOA1, ARHGEF38, GAL3ST4, ONECUT1, GPX7, GNL3LP1, RPH3AL, RIN3, SLC45A2, MYH13, RBBP9, F7, BTNL2, SGCD, MORN1, SYNGR4, ARL4D, GSTT4, RGS6, EPB42, TAS2R1, AREG, ST8SIA4,
VGF, TGFB2, SLC16A4, DGKE, TAT, GAST, PRKCA, NR4A1, CYP2W1, DACH1, FABP3, ZMYND10, AGAP2, RBP3, CD4, KCNE2, SRD5A3, SNTB1, APBB2, PTGER3, HCRTR2, BEST2, ZNF467, SCUBE2

Decreased expression (100):
- TEFM (transcription elongation factor, mitochondrial)
- DPF2 (double PHD fingers 2)
- KANSL2 (KAT8 regulatory NSL complex subunit 2)
- FZD8 (frizzled class receptor 8)
- CHSY1 (chondroitin sulfate synthase 1)
- NFIL3 (nuclear factor, interleukin 3 regulated)
- GBX2 (gastrulation brain homeobox 2)
- RBM7 (RNA binding motif protein 7)
- SLC38A2 (solute carrier family 38 member 2)
- DUSP4 (dual specificity phosphatase 4)
- TRIM68 (tripartite motif containing 68)
- PNRC2 (proline rich nuclear receptor coactivator 2)
- TIPARP (TCDD inducible poly(ADP-ribose) polymerase)
- ZBED5 (zinc finger BED-type containing 5)
- RIOX1 (ribosomal oxygenase 1)
- TRIM13 (tripartite motif containing 13)
- ZNF217 (zinc finger protein 217)
- ACVR2A (activin A receptor type 2A)
- ZNF12 (zinc finger protein 12)
- SCAF8 (SR-related CTD associated factor 8)
- DUSP5 (dual specificity phosphatase 5)
- SNAI2 (snail family transcriptional repressor 2)
- ZNF274 (zinc finger protein 274)
- CLP1 (cleavage factor polyribonucleotide kinase subunit 1)
- BCL10 (BCL10 immune signaling adaptor)
- JMJD1C (jumonji domain containing 1C)
- ZCCHC8 (zinc finger CCHC-type containing 8)
- SGK1 (serum/glucocorticoid regulated kinase 1)
- ZNF7 (zinc finger protein 7)
- ARID5B (AT-rich interaction domain 5B)
- MAD2L1BP (MAD2L1 binding protein)
- TRIM26 (tripartite motif containing 26)
- ADNP (activity dependent neuroprotector homeobox)
- CCN1 (cellular communication network factor 1)
- NDST2 (N-deacetylase and N-sulfotransferase 2)
- DNAAF2 (dynein axonemal assembly factor 2)
- MPHOSPH10 (M-phase phosphoprotein 10)
- IER5 (immediate early response 5)
- TBCCD1 (TBCC domain containing 1)
- TBK1 (TANK binding kinase 1)
- TYW2 (tRNA wybutosine-synthesizing protein 2)
- DUSP6 (dual specificity phosphatase 6)
- RAB20 (RAB20, member RAS oncogene family)
- ID3 (inhibitor of DNA binding 3)
- HAUS3 (HAUS augmin like complex subunit 3)
- IER3 (immediate early response 3)
- IER2 (immediate early response 2)
- E2F6 (E2F transcription factor 6)
- ZBTB24 (zinc finger and BTB domain containing 24)
- RGS2 (regulator of G protein signaling 2)
- ITPRID2 (ITPR interacting domain containing 2)
- RNF113A (ring finger protein 113A)
- FOSL1 (FOS like 1, AP-1 transcription factor subunit)
- SPRY1 (sprouty RTK signaling antagonist 1)
- CLDN4 (claudin 4)
- GGNBP2 (gametogenetin binding protein 2)
- TAF5 (TATA-box binding protein associated factor 5)
- TRIB1 (tribbles pseudokinase 1)
- MORC3 (MORC family CW-type zinc finger 3)
- ARHGEF3 (Rho guanine nucleotide exchange factor 3)
- KLF10 (KLF transcription factor 10)
- CLK4 (CDC like kinase 4)
- AMOTL2 (angiomotin like 2)
- DNAJB1 (DnaJ heat shock protein family (Hsp40) member B1)
- HAS2 (hyaluronan synthase 2)
- CHD1 (chromodomain helicase DNA binding protein 1)
- KIF18A (kinesin family member 18A)
- H4C3 (H4 clustered histone 3)
- TGDS (TDP-glucose 4,6-dehydratase)
- ZNF586 (zinc finger protein 586)
- ZNF85 (zinc finger protein 85)
- SYBU (syntabulin)
- NFKBIA (NFKB inhibitor alpha)
- ANKRD49 (ankyrin repeat domain 49)
- BCAR3 (BCAR3 adaptor protein, NSP family member)
- NUP153 (nucleoporin 153)
- MED17 (mediator complex subunit 17)
- OXSM (3-oxoacyl-ACP synthase, mitochondrial)
- CDCA4 (cell division cycle associated 4)
- ID1 (inhibitor of DNA binding 1)
- FADD (Fas associated via death domain)
- EXO1 (exonuclease 1)
- CSTF1 (cleavage stimulation factor subunit 1)
- RIPK4 (receptor interacting serine/threonine kinase 4)
- DUSP11 (dual specificity phosphatase 11)
- RPP38 (ribonuclease P/MRP subunit p38)
- PPRC1 (PPARG related coactivator 1)
- PPP1R10 (protein phosphatase 1 regulatory subunit 10)
- ADRB2 (adrenoceptor beta 2)
- ZNF394 (zinc finger protein 394)
- PPM1D (protein phosphatase, Mg2+/Mn2+ dependent 1D)
- VCPKMT (valosin containing protein lysine methyltransferase)
- BRIX1 (biogenesis of ribosomes BRX1)
- URB2 (URB2 ribosome biogenesis homolog)
- SUOX (sulfite oxidase)
- IFRD1 (interferon related developmental regulator 1)
- TBCC (tubulin folding cofactor C)
- TMEM177 (transmembrane protein 177)
- ZNF443 (zinc finger protein 443)
- CASP8AP2 (caspase 8 associated protein 2)

Gene set: doxorubicin-4610
